Gene list: Crebl2 Metabolism Muscle Hepa GSE134246 1
Species: Mus musculus
Database: Enrichr library RNAseq Automatic GEO Signatures Mouse
Study: GSE134246
Set type: genes differentially expressed between conditions of a GEO RNA-seq study

Up-regulated or higher (250):
2200002D01Rik, 2310022B05Rik, AA986860, Acvr1, Adss1, Agpat2, Ahr, Akap12, Akr1c13, Akr1c14, Alcam, Aldh1l2, Aldh3b1, Ankrd1, Anxa2, Anxa6, Arhgap27, Arhgdib, Arhgef26, Arhgef5, Asah2, Atf5, Atp6v0e, Atp8b2, B3gnt3,
Baiap2l1, Bcor, Bhlhe40, Bicc1, Bmf, Bnip3, Bst1, Btg2, C1s1, C1s2, C2, C3, Cacfd1, Cadps, Casp4, Catsperd, Ccl2, Ccn1, Ccn2, Cd2ap, Cd300lb, Cd63, Cd82, Cdkn2c, Cgn,
Chd3, Chmp4c, Chrm1, Chrnb1, Cited2, Cldn3, Clu, Col6a1, Cp, Cpq, Crebl2, Crlf1, Ctsl, Cxcl16, Cyb561, Cyp21a1, Cyp51, Cytip, Dcn, Dhcr7, Dmkn, Dnase2a, Dsg2, Dstn, Dusp1,
Dusp10, Efemp2, Efna1, Egln3, Egr1, Elmo3, Emp1, Emp2, Epas1, Epb41l1, Errfi1, Esyt2, Ets1, Ezr, Fads1, Fam110c, Fdft1, Fech, Fgb, Fgd3, Fgfbp1, Flt4, Foxa3, Fst, Gadd45a,
Gca, Gipc2, Gm2a, Gng12, Gosr2, Gpc3, Gpnmb, Gpr146, Gprc5a, Gpt2, Gpx4, Grin2b, Hdac5, Heg1, Idi1, Ifi27l2a, Igf2, Inpp5k, Insig2, Itih5, Junb, Jund, Kif21b, Kif5c, Kifc3,
Klf11, Klf4, Lamb3, Lpar2, Lratd2, Lrrc8c, Ly6a, Ly6c1, Lynx1, Mab21l4, Marchf8, Mcl1, Mettl26, Mettl27, Mid1ip1, Mmab, Mmp14, Mmp19, Mrgprb2, Msln, Msmo1, Mtmr11, Myo1d, Myot, Nckap5,
Ndrg2, Neurl1a, Nfkb1, Nfkbie, Ngef, Nnmt, Nrep, Nrn1, Nsdhl, Ntn4, Nuak1, Olfml2b, Olfml3, Ostf1, P4ha1, Padi1, Palld, Pcsk9, Pdcl, Pde7a, Pear1, Pgk1, Pitrm1, Pla1a, Rbp4,
Ppp1r3c, Prxl2a, Prxl2c, Psmd8, Ptprk, Pmp22, Rab3d, Rasgrp3, Rbpj, Rdh11, Relb, Rhoq, Rin1, Rnd1, Rnf11, RP24-560O24.2, Sack1h, Sbsn, Scd1, Scoc, Scx, Sec23a, Serpinb8, Serpinb9b, Serpine1,
Spp1, Sh2d4a, Sh3tc1, Shtn1, Slamf9, Slc12a4, Slc22a23, Slc22a5, Slc25a1, Slc2a6, Slc40a1, Slc6a9, Sp140, Specc1, Spon2, Sprr1a, Spry1, Spryd3, Sqle, Stard4, Stom, Stt3a, Synpo, Sypl1, Tceal5,
Tceal8, Me1, Tes, Thbs1, Timp2, Tmbim1, Tmed4, Tmem127, Tmem164, Tmem59, Tmem9, Tnnt2, Tob1, Trib1, Ubqln2, Ugdh, Ugt2b34, Upk3b, Upk3bl, Ust, Vill, Wipi1, Wnt10a, Zbtb4, Zdhhc20

Down-regulated or lower (250):
1700020L24Rik, Abcb6, Abcc9, Acad11, Acad12, Acot7, Add3, Adgrl2, Adgrv1, Afp, AI597479, Aldh1a1, Aldh1a7, Aldh4a1, Anks4b, Antxr1, Arhgap33, Arhgef19, Arhgef37, Arl2bp, Arnt2, Arvcf, Atp10a, Bicd2, Birc5,
Bkgd, Blvrb, Bmal1, Bmpr1b, Bok, Brca1, Brd8, Bub1b, Calcrl, Card10, Castor1, Casz1, Ccdc88c, Ccna2, Ccnb1, Ccne1, Ccp110, Cd109, Cd83, Cdc45, Cdc6, Cdc7, Cdca3, Cdca8, Cecr2,
Celf6, Cemip2, Chd1l, Chrnb2, Ckmt1, Clspn, Col22a1, Col27a1, Colgalt2, Cox15, Cpeb2, Cpm, Crybb1, Cyp1b1, Dars2, Ddx39a, Dennd5b, Dffb, Dglucy, Disp2, Dnmt3b, Dtx4, E2f2, E2f8, Efnb1,
Ehf, Emg1, Eml4, Enpp2, Entpd5, Entpd6, Hlf, Ercc6l, Espl1, Exo1, Fancd2, Fbln1, Fbxo36, Fgfbp3, Fgfr1, Fhip1a, Fignl1, Fzd10, Fzd4, Fzd5, Ganc, Gatb, Gfra1, Glrx, Glul,
Gm13237, Gna11, Gnptg, Gpcpd1, Gpx1, Gpx2, Grb10, Greb1, Gss, Gtse1, Gsr, H2-T13, H2bc4, H3f3b, Hba-a1, Hmgb2, Hmgn2, Hs3st3b1, Hsph1, Htra3, Igfbp4, Igsf3, Il17rd, Il6ra, Iqgap2,
Irag1, Irf8, Itpripl1, Kcnj8, Kcnk5, Kctd14, Kel, Kif2c, Krit1, Krt4, Ksr1, L1cam, Letm2, Letmd1, Lgr5, Lmnb1, Lpl, Lrrc75b, Lrrfip1, Mafb, Mal, Man2a1, Mcam, Mcm10, Mcm8,
Mdk, Melk, Metrn, Mmp15, Mmp28, Mpeg1, Mt1, Mt2, Mtbp, Mtg1, Mtrr, Mttp, Myl9, Nasp, Ncapd2, Ncaph, Net1, Ngfr, Niban1, Notch1, Nqo1, Nr5a2, Nrp1, Nsun3, Nudt13,
Nup210, Nxn, Odc1, Pa2g4, Pcna, Pde6a, Pdia5, Pik3ap1, Plagl2, Plekhg4, Plekhh1, Plxdc1, Polr2a, Ppfia3, Prelp, Prim1, Prr11, Ptprd, Pus7l, Qpctl, Rab6b, Rfc5, Rnf167, Ror1, Rpa1,
Rrm1, Rrm2, Rsad2, Rtn2, Rundc3a, Sbk1, Scg2, Sel1l3, Selenoh, Serpinb1b, Siral2, Slc19a2, Slc1a2, Slc36a1, Slco1a4, Snrnp40, Sntb1, Socs2, Sox13, Spc24, Spns2, Srrm3, Stmn1, Stx16, Sulf1,
Sulf2, Svop, Tbc1d30, Tbc1d8, Tinagl1, Tle3, Tm9sf4, Tmcc3, Tmem229b, Tmprss2, Top2a, Tppp3, Triobp, Trpm2, Tspan15, Ttll5, Uhrf1, Usp11, Usp2, Vsig10l, Wdr45b, Wdr76, Wnt5a, Wnt5b, Rad51
